Penfluridol_SW 1088
Homo sapiens, Harmonizome dataset Tahoe Therapeutics Tahoe 100M Perturbation Atlas

Penfluridol perturbation in SW 1088 cell line (Tahoe Therapeutics)

Set type: drug perturbation
Association: gene-drug perturbation associations by differential expression of gene following drug perturbation
Measurement: gene expression by RNA-seq

Increased expression (100):
- NRXN3 (neurexin 3)
- KMT2C (lysine methyltransferase 2C)
- ELL2 (elongation factor for RNA polymerase II 2)
- RICTOR (RPTOR independent companion of MTOR complex 2)
- ERO1A (endoplasmic reticulum oxidoreductase 1 alpha)
- LAMB3 (laminin subunit beta 3)
- RNF145 (ring finger protein 145)
- CSNK1A1 (casein kinase 1 alpha 1)
- FMNL2 (formin like 2)
- SDK1 (sidekick cell adhesion molecule 1)
- DLG1 (discs large MAGUK scaffold protein 1)
- KLF7 (KLF transcription factor 7)
- TENT5A (terminal nucleotidyltransferase 5A)
- MBNL1 (muscleblind like splicing regulator 1)
- UBA6 (ubiquitin like modifier activating enzyme 6)
- ITPR1 (inositol 1,4,5-trisphosphate receptor type 1)
- BIRC6 (baculoviral IAP repeat containing 6)
- RSRC1 (arginine and serine rich coiled-coil 1)
- CELF1 (CUGBP Elav-like family member 1)
- PARD3 (par-3 family cell polarity regulator)
- EFNA5 (ephrin A5)
- GPC6 (glypican 6)
- SLMAP (sarcolemma associated protein)
- SIPA1L1 (signal induced proliferation associated 1 like 1)
- ABCA1 (ATP binding cassette subfamily A member 1)
- USP32 (ubiquitin specific peptidase 32)
- CDH13 (cadherin 13)
- WASL (WASP like actin nucleation promoting factor)
- RPL7 (ribosomal protein L7)
- RPS6KA3 (ribosomal protein S6 kinase A3)
- RAB6A (RAB6A, member RAS oncogene family)
- YBX1 (Y-box binding protein 1)
- CDH11 (cadherin 11)
- TTC3 (tetratricopeptide repeat domain 3)
- MON2 (MON2 regulator of endosome-to-Golgi trafficking)
- WDR26 (WD repeat domain 26)
- AP1G1 (adaptor related protein complex 1 subunit gamma 1)
- RPS12 (ribosomal protein S12)
- TMBIM6 (transmembrane BAX inhibitor motif containing 6)
- PTK2 (protein tyrosine kinase 2)
- HERC4 (HECT and RLD domain containing E3 ubiquitin protein ligase 4)
- NAV2 (neuron navigator 2)
- PICALM (phosphatidylinositol binding clathrin assembly protein)
- PSD3 (pleckstrin and Sec7 domain containing 3)
- RAD51B (RAD51 paralog B)
- RALA (RAS like proto-oncogene A)
- ASAP1 (ArfGAP with SH3 domain, ankyrin repeat and PH domain 1)
- WDFY3 (WD repeat and FYVE domain containing 3)
- TM4SF1 (transmembrane 4 L six family member 1)
- NPM1 (nucleophosmin 1)
- CAB39 (calcium binding protein 39)
- TANC1 (tetratricopeptide repeat, ankyrin repeat and coiled-coil containing 1)
- PAWR (pro-apoptotic WT1 regulator)
- RPL31 (ribosomal protein L31)
- LPP (LIM domain containing preferred translocation partner in lipoma)
- NECTIN3 (nectin cell adhesion molecule 3)
- SAMD4A (sterile alpha motif domain containing 4A)
- CD47 (CD47 molecule)
- CYLD (CYLD lysine 63 deubiquitinase)
- ETV6 (ETS variant transcription factor 6)
- HIPK2 (homeodomain interacting protein kinase 2)
- GRK5 (G protein-coupled receptor kinase 5)
- MED13L (mediator complex subunit 13L)
- FOXJ3 (forkhead box J3)
- RBAK-RBAKDN (RBAK-RBAKDN readthrough)
- YEATS2 (YEATS domain containing 2)
- EPS8 (EGFR pathway substrate 8, signaling adaptor)
- SCAF11 (SR-related CTD associated factor 11)
- PPFIA1 (PPFI scaffold protein A1)
- MMAB (metabolism of cobalamin associated B)
- ZFYVE16 (zinc finger FYVE-type containing 16)
- AGO3 (argonaute RISC catalytic component 3)
- PLEKHA5 (pleckstrin homology domain containing A5)
- TMEM123 (transmembrane protein 123)
- CADM1 (cell adhesion molecule 1)
- VAPA (VAMP associated protein A)
- LRMDA (leucine rich melanocyte differentiation associated)
- FAM13B (family with sequence similarity 13 member B)
- CPSF6 (cleavage and polyadenylation specific factor 6)
- ZNF438 (zinc finger protein 438)
- RIN2 (Ras and Rab interactor 2)
- DSPP (dentin sialophosphoprotein)
- BACE2 (beta-secretase 2)
- NLGN1 (neuroligin 1)
- ZMIZ1 (zinc finger MIZ-type containing 1)
- PDE4D (phosphodiesterase 4D)
- FOSL1 (FOS like 1, AP-1 transcription factor subunit)
- NCOR2 (nuclear receptor corepressor 2)
- RPS14 (ribosomal protein S14)
- NSD3 (nuclear receptor binding SET domain protein 3)
- FHIT (fragile histidine triad diadenosine triphosphatase)
- USP9X (ubiquitin specific peptidase 9 X-linked)
- ECT2 (epithelial cell transforming 2)
- ZMYND8 (zinc finger MYND-type containing 8)
- KRIT1 (KRIT1 ankyrin repeat containing)
- NCKAP1 (NCK associated protein 1)
- MARCHF7 (membrane associated ring-CH-type finger 7)
- PTBP3 (polypyrimidine tract binding protein 3)
- MIMS1 (mitochondrial inner membrane structural 1)
- BNIP3 (BCL2 interacting protein 3)

Decreased expression (100):
GAPDH, TMSB10, COL6A3, MT2A, UBC, VIM, FN1, SDC4, TGFBI, COL1A2, ZC3HAV1, HSP90B1, ENO1, AHNAK, TXNIP, CCNI, CALU, CALD1, B2M, LOX, COL1A1, SPARC, LDHA, HSPA5, PDIA3,
ERC2, SERPINE1, PLOD2, PPFIBP1, HDLBP, RTN4, POTEF, ARID4B, HLA-B, FNDC3B, CXCL8, HS2ST1, SEPTIN7, SEC31A, ATRX, GRB10, WTAP, GLG1, MAP4K4, COL6A1, LAMC1, SEC24D, EEF2, P4HA2, ITGA5,
CDK6, RSAD2, KANSL1, SPAG9, FTL, HSP90AB1, MEF2A, JUN, B4GALT5, PALM2AKAP2, KIRREL1, ANXA5, RPL37A, P4HB, FLNA, COL5A1, GANAB, PHLDA1, FLNB, RRBP1, RAB1A, SLC2A3, WAC, DSCAM, LONP2,
NUCKS1, TPM2, APLP2, SRRM2, GNAQ, AKAP9, ZNF207, DKK3, SOS2, YWHAG, RIGI, IARS1, IFIT2, PAPSS2, ARB2A, RPS8, SCARB2, SEC61G, MARCKS, MTPN, POLR2A, SOD2, FEZ2, DYNC1H1, H3-3B
